# BRD-K79090631_CGP-60474_HME1_3_h_3.33_um

Organism: Homo sapiens
Source: Harmonizome dataset LINCS L1000 CMAP Signatures of Differentially Expressed Genes for Small Molecules
Set type: small molecule perturbation
Association: gene-small molecule associations by differential expression of gene following small molecule perturbation
Measurement: gene expression by L1000 assay

Increased expression (55):
- INA (internexin neuronal intermediate filament protein alpha)
- RGS10 (regulator of G protein signaling 10)
- PREPL (prolyl endopeptidase like)
- MUC16 (mucin 16, cell surface associated)
- THBS2 (thrombospondin 2)
- GALNT12 (polypeptide N-acetylgalactosaminyltransferase 12)
- L1CAM (L1 cell adhesion molecule)
- GPM6A (glycoprotein M6A)
- QPCT (glutaminyl-peptide cyclotransferase)
- TBC1D16 (TBC1 domain family member 16)
- ADAM10 (ADAM metallopeptidase domain 10)
- ASNS (asparagine synthetase (glutamine-hydrolyzing))
- ADGRL1 (adhesion G protein-coupled receptor L1)
- SORT1 (sortilin 1)
- NUPR1 (nuclear protein 1, transcriptional regulator)
- GMDS (GDP-mannose 4,6-dehydratase)
- KCNMA1 (potassium calcium-activated channel subfamily M alpha 1)
- STOM (stomatin)
- EPCAM (epithelial cell adhesion molecule)
- GULP1 (GULP PTB domain containing engulfment adaptor 1)
- STMN2 (stathmin 2)
- TMEM47 (transmembrane protein 47)
- MAN1A1 (mannosidase alpha class 1A member 1)
- PSIP1 (PC4 and SRSF1 interacting protein 1)
- KCNS3 (potassium voltage-gated channel modifier subfamily S member 3)
- ITM2A (integral membrane protein 2A)
- CXADR (CXADR cell adhesion molecule)
- WASF1 (WASP family member 1)
- CYFIP2 (cytoplasmic FMR1 interacting protein 2)
- BSCL2 (BSCL2 lipid droplet biogenesis associated, seipin)
- SST (somatostatin)
- RTN1 (reticulon 1)
- COL1A2 (collagen type I alpha 2 chain)
- PEG3 (paternally expressed 3)
- 1060P11.3
- GUSBP3 (GUSB pseudogene 3)
- LTA4H (leukotriene A4 hydrolase)
- ITM2C (integral membrane protein 2C)
- CARMIL1 (capping protein regulator and myosin 1 linker 1)
- RNF130 (ring finger protein 130)
- PRKACB (protein kinase cAMP-activated catalytic subunit beta)
- QPRT (quinolinate phosphoribosyltransferase)
- ME2 (malic enzyme 2)
- CBS (cystathionine beta-synthase)
- NTS (neurotensin)
- SERPINE2 (serpin family E member 2)
- RBP1 (retinol binding protein 1)
- SYT1 (synaptotagmin 1)
- MYLK (myosin light chain kinase)
- SNX10 (sorting nexin 10)
- FGF13 (fibroblast growth factor 13)
- HDLBP (high density lipoprotein binding protein)
- CHST1 (carbohydrate sulfotransferase 1)
- PAX6 (paired box 6)
- CCNB1IP1 (cyclin B1 interacting protein 1)

Decreased expression (141):
ABL1, ADM, ADO, ADRB2, APOLD1, ATF3, AURKA, BAG3, BHLHE40, BIRC3, BMP2, BTG1, CBLB, CCL20, CCL4, CCL5, CCN1, CCNA2, CCNF, CDC25A, CDCA4, CDKN1B, CEBPB, CEBPD, CH25H,
CKS2, CLP1, CRIP1, CXCL14, CXCL2, CXCL8, DDIT4, DLC1, DNAJB1, DSP, DUSP1, DUSP4, DUSP5, DUSP6, EHD1, EMP1, FASTKD5, FOSL1, GADD45A, GADD45B, GCLM, GEM, GLIPR1, GZMB, HAS2,
HBEGF, HERPUD1, HES1, HILPDA, HMOX1, HOXA5, HSPA1A, HSPA8, ICAM1, IER2, IER3, IER5, IL1B, IL1RN, IL6, INSIG1, ISG20, JUNB, KCTD12, KLF2, KLF4, KLF6, KLHL9, KRT14, KRT15,
KRT5, KRT6B, LDLR, LGALS1, LGALS3, LIF, MAFB, MAFF, MAPK6, MARCKS, MAT2A, MCL1, MIR22HG, MYC, NFIL3, NFKBIA, NIBAN1, NR4A3, NRIP1, NTRK2, PDGFA, PFKFB3, PHLDA1, PTGS2, PTX3,
RBM15, RELB, RGS2, RHOB, RRS1, SCGB1D2, SCGB2A2, SDC4, SERTAD2, SFN, SGK1, SLC20A1, SLC30A1, SMAD3, SMAD7, SOBP, SOCS1, SOX4, SOX9, SPRR1B, SPRY2, SUV39H1, TACSTD2, TENT5A, TFF3,
TGFBR3, TGIF1, THBD, THBS1, TICAM1, TIPARP, TM4SF1, TNFAIP3, TUBB2A, TUBB3, WEE1, XBP1, YTHDF1, ZFP36, ZFP36L2, ZMIZ1
